Set: emetine-2801
Species: Homo sapiens
Database: Harmonizome dataset CMAP Signatures of Differentially Expressed Genes for Small Molecules
Set type: small molecule perturbation
Association: gene-small molecule associations by differential expression of gene following small molecule perturbation
Measurement: gene expression by microarray

Increased expression (98):
ADM, ADPRM, ARID4A, ATF3, BCL3, BHLHE40, BHLHE41, BIRC3, BTN2A2, CCL2, CCN2, CCNL1, CD83, CDKN2AIP, CSF1, CYP1A1, CYP1B1, DHRS2, DLX2, DPY19L2P2, DUSP1, DUSP6, EFNA1, EGR1, ELF3,
ENO3, EPHA2, FOS, FRMD4B, GADD45B, H1-2, H1-3, H2AC6, H2AJ, H2BC11, H2BC17, H2BC21, H2BC5, H3C10, H3C2, H4C3, H4C8, HES1, ICAM1, ID1, ID2, ID3, IER2, IKBKE, IL32,
IL6, IRF1, ITGAM, JUN, JUNB, KLF10, KLF6, LDAH, LIN7B, LTB, MAFB, MAFF, MAP3K13, NEDD9, NFKBIA, NFKBIE, NKX3-1, NR4A3, OPTN, PER1, PIK3IP1, PLA2G4C, PPP1R15A, PRKRIP1, PTCH1,
RASSF1, RELB, RND1, SERTAD3, SIRT4, SLC12A7, SLC16A6, SLC2A6, SNCAIP, SOX9, SRCAP, ST7L, TAP1, TCIM, TNF, TNFAIP3, TUFT1, TXNIP, ZFP36, ZMYM5, ZNF34, ZNF571, ZNF750

Decreased expression (99):
- ABCD3 (ATP binding cassette subfamily D member 3)
- ABLIM3 (actin binding LIM protein family member 3)
- ADGRA3 (adhesion G protein-coupled receptor A3)
- AGPAT5 (1-acylglycerol-3-phosphate O-acyltransferase 5)
- AMIGO2 (adhesion molecule with Ig like domain 2)
- ANKRD40 (ankyrin repeat domain 40)
- ARB2A (ARB2 cotranscriptional regulator A)
- BICD2 (BICD cargo adaptor 2)
- C5AR2 (complement C5a receptor 2)
- CAMK1 (calcium/calmodulin dependent protein kinase I)
- CCNE1 (cyclin E1)
- CCNE2 (cyclin E2)
- CCNG1 (cyclin G1)
- CD302 (CD302 molecule)
- CD81 (CD81 molecule)
- CDC25A (cell division cycle 25A)
- CDC50A (cell division cycle 50 P4-ATPase accessory subunit A)
- CELSR2 (cadherin EGF LAG seven-pass G-type receptor 2)
- CENPQ (centromere protein Q)
- CROT (carnitine O-octanoyltransferase)
- DCAF13 (DDB1 and CUL4 associated factor 13)
- DIP2C (DIP2 acetate--CoA ligase C (putative))
- DKK1 (dickkopf Wnt signaling pathway inhibitor 1)
- DNAJA1 (DnaJ heat shock protein family (Hsp40) member A1)
- DPYSL2 (dihydropyrimidinase like 2)
- E2F6 (E2F transcription factor 6)
- EGR3 (early growth response 3)
- ERMP1 (endoplasmic reticulum metallopeptidase 1)
- ERO1A (endoplasmic reticulum oxidoreductase 1 alpha)
- FAM114A1 (family with sequence similarity 114 member A1)
- FAM20B (FAM20B glycosaminoglycan xylosylkinase)
- FAM30A (family with sequence similarity 30 member A)
- FAM3C (FAM3 metabolism regulating signaling molecule C)
- FSD1 (fibronectin type III and SPRY domain containing 1)
- FZD4 (frizzled class receptor 4)
- GAMT (guanidinoacetate N-methyltransferase)
- GET1 (guided entry of tail-anchored proteins factor 1)
- GJA1 (gap junction protein alpha 1)
- GNPDA1 (glucosamine-6-phosphate deaminase 1)
- HECA (HECA ribonucleoprotein granule regulator)
- HSPA1A (heat shock protein family A (Hsp70) member 1A)
- HSPA2 (heat shock protein family A (Hsp70) member 2)
- HSPA8 (heat shock protein family A (Hsp70) member 8)
- INSIG1 (insulin induced gene 1)
- LGR4 (leucine rich repeat containing G protein-coupled receptor 4)
- LOC257152
- LOC390998
- LPCAT1 (lysophosphatidylcholine acyltransferase 1)
- LZTS3 (leucine zipper tumor suppressor family member 3)
- MAN1A1 (mannosidase alpha class 1A member 1)
- MAT2A (methionine adenosyltransferase 2A)
- MBTD1 (mbt domain containing 1)
- MCM3AP-AS1 (MCM3AP antisense RNA 1)
- MED9 (mediator complex subunit 9)
- MEGF9 (multiple EGF like domains 9)
- METTL2B (methyltransferase 2B, tRNA N3-cytidine)
- MGC12488
- NETO2 (neuropilin and tolloid like 2)
- NPFFR1 (neuropeptide FF receptor 1)
- NPY1R (neuropeptide Y receptor Y1)
- PARD6A (par-6 family cell polarity regulator alpha)
- PCDHB3 (protocadherin beta 3)
- PDZD8 (PDZ domain containing 8)
- PLA2G12A (phospholipase A2 group XIIA)
- PPP1R26 (protein phosphatase 1 regulatory subunit 26)
- PRKX (protein kinase cAMP-dependent X-linked catalytic subunit)
- RABAC1 (Rab acceptor 1)
- REPS2 (RALBP1 associated Eps domain containing 2)
- RNF38 (ring finger protein 38)
- RNF44 (ring finger protein 44)
- RPL23AP32 (ribosomal protein L23a pseudogene 32)
- RPS14P3 (ribosomal protein S14 pseudogene 3)
- SACS (sacsin molecular chaperone)
- SERINC5 (serine incorporator 5)
- SERPINA5 (serpin family A member 5)
- SKP2 (S-phase kinase associated protein 2)
- SLC25A23 (solute carrier family 25 member 23)
- SLC27A6 (solute carrier family 27 member 6)
- SLC38A1 (solute carrier family 38 member 1)
- SLC38A2 (solute carrier family 38 member 2)
- SLC4A8 (solute carrier family 4 member 8)
- SLC6A14 (solute carrier family 6 member 14)
- SLC9A2 (solute carrier family 9 member A2)
- SMCO4 (single-pass membrane protein with coiled-coil domains 4)
- SNHG3 (small nucleolar RNA host gene 3)
- SNORA21 (small nucleolar RNA, H/ACA box 21)
- SNX6 (sorting nexin 6)
- SOWAHC (sosondowah ankyrin repeat domain family member C)
- SRD5A3 (steroid 5 alpha-reductase 3)
- STAM (signal transducing adaptor molecule)
- SUPT16H (SPT16 homolog, facilitates chromatin remodeling subunit)
- TFDP1 (transcription factor Dp-1)
- TMEM109 (transmembrane protein 109)
- TMEM123 (transmembrane protein 123)
- TOMM22 (translocase of outer mitochondrial membrane 22)
- UBL3 (ubiquitin like 3)
- UNKL (unk like zinc finger)
- ZBTB22 (zinc finger and BTB domain containing 22)
- ZMAT3 (zinc finger matrin-type 3)
